Organism: Rattus norvegicus
Source: Enrichr library DrugMatrix
Set type: genes differentially expressed in rat or human cells and tissues after a compound
Resource: https://ntp.niehs.nih.gov/drugmatrix/

Up-regulated or higher (291):
UGT1A6, Osbpl9, Hnmt, Stn1, Psme2, Mgst1, Sub1, Cltrn, Pgam1, Rpsa, Dusp5, Lyplal1, Stx7, Agrn, Ndufv2, Tgoln2, Tmed7, Atp6v1f, Ube2b, Eif4e, Aqp7, Gsta2, Chmp5, Ier2, Ddit4l,
Psma6, Gstt3, Gucy1b2, Abhd17c, Cyp2e1, Mtarc2, Hmgn1, Cops6, Csde1, Vdac2, Pgcka1, Auh, Cubn, Slco1a1, F3, Kdelr2, Psmd12, Psma4, Ugt2b15, Rps6, Per1, Ankrd13c, Mob4, Hnrnpk, Urod,
Cib1, Chchd4, Psat1, Depp1, Cr1l, Atp6v1h, Hspa8, Gem, Gadd45a, Npm1, Naxd, Arl6ip5, Acaa1b, Bcas2, Eif3h, Cyp51, Nfe2l2, RGD1565157, Ammecr1l, Fth1, Abcb10, Rbm39, Rps3a, Sod1, Ppcs,
Wdr1, Cog2, Enpep, Mgat4b, Hmgb1, Nek7, Rab29, Alad, Grpel1, Lypla1, Tnf, Ppp1cb, Eif2s1, Txnip, Dst, Kmt5a, Yipf5, Zfp36, Ndel1, Mrpl27, Tmem252, Akr7a3, Tmem50a, Slc22a1, Fos,
Ifrd1, Slc25a30, Irf7, Srsf5, Hprt1, Klf6, Mrps30, Slc22a12, Mrfap1, Dcn, Prodh2, Ndufa10l1, Slc25a25, Ivns1abp, Kcna2, Hif1a, Psma2, Acp2, Rnf19a, Ndfip1, Nptn, Irf2bpl, Pdia3, Itprid2, Sccpdh,
Mrps35, Dusp7, Abt1, Use1, Bckdhb, RGD1564906, Adh1c, Psmb3, Acadl, Prdx1, Wbp1l, Rab17, Ldhal1, Acadm, Tceal9, Nnt, Rpl10, Fmo1, Lgals8, Ptcd3, Nfib, Hdip1, Timm23, Plpbp, Rtl8a,
Zfp36l1, Pyroxd2, Cd40, Sik1, Nr1h4, Stk38, Pnrc1, Egr2, Cdo1, Vim, Cebpd, Cp, Zfp354a, Popdc2, LOC685548, Ezr, Tsc22d1, Tmed9, Ephx1, Clk4, Tcp1, Tmem176a, Snrpel1, Trak1, Agxt2,
Lrpprc, Fbp1, Fahd2a, Ggh, Lmbrd1, Apcs, Tmcc2, Rraga, Plaat3, Atp5f1a, Lypla2, Gpm6a, Calb1, Mrpl43, Dab2ip, Rexo2, Tspan8, Herpud1, Gk, Nifk, Washc3, Scmh1, Psma5, Fam107b, Ccn2,
Etnk1, Ncbp1, Kmt2e, Hspbap1, St3gal6, Ap2m1, Tmem150a, Nedd8, Btg2, Nqo1, Diaph1, Rin2, Cdv3l1, Atp5po, Klf9, Gstm1, Gsta3, Ces1c, Inmt, Tbce, Cdh1, Egf, Polr2g, Slc25a4, Rhcg, Atf3,
Bex3, Yrdc, Hsd17b10, Nudt7, Bbs2, Crem, Upb1, Atp6v1a, Acsl4, Ctsl, Calm2, Fmc1, Gstp1, Rps8, RT1-DMb, Fam98a, Ctsh, Mrpl50, Mepce, Decr1, Ripk4, Zfc3h1, Gclm, Nit2, Spp1,
Dync2li1, Pck1, Stt3b, Txndc12, Glul, Sostdc1, Fbl, Chchd3, Sult1c2a, Ddi2, Rpl32, Akr1b15, Tmlhe, Bola1, Itpa, Atp6ap2, Vdac3, Pnrc2, Immt, Rheb, Gbe1, Umod, Dpm2, Cltc, Dstn,
G6pc1, Xpo7, Palm2akap2, Cdc42, Cxcl10, Rbp1, Spp2, Psmc1, Slc4a4, Tsc22d3, Anxa1, Atp5pb, Spcs3, Cnn3, Cwc27

Down-regulated or lower (309):
Abca2, Abcf2, Abhd14b, Acaa2, Acsm2, Acy1, Adora3, Adprs, Agpat1, Akr1a1, Akt2, Aldh6a1, Anapc2, Ankrd10, Ankrd46, Anxa5, Araf, Arf5, Asic3, Atp5f1d, Atp5mc2, Atp5mc3, Atp6v0b, Atp6v0e2, Axin1,
Baat, Bach1, Banf1, Bola3, Brd2, Bri3, Bsg, Btbd2, Btf3, C18h18orf32, Calm3, Calml4, Camk2n1, Cbx6, Cd74, Cela1, Cfl1, Chst10, Cisd1, Clcn1, Clpx, Cmbl, Cmc1, Cmpk1, Cnpy3,
Coa5, Col4a1, Col4a5, Copa, Cotl1, Cox14, Cox5a, Cpeb4, Crat, Crtap, Csrp1, Cstb, Ctbp1, Ctdsp1, Ctsd, Cxcl12, Cxcl16, Cxxc5, Dapk1, Dcxr, Degs1, Dio1, Dmac1, Dnpep, Dpp4,
Dpp7, Dpys, Dram2, Dusp2, Dusp3, Eef1b2, Eef2, Eif3g, Ephx2, Erp29, Esd, Espn, Fbln5, Fbxw11, Fhl2, Fibp, Folr1, Fuom, Furin, G0s2, Gabarap, Gadd45gip1, Gal, Galnt11, Gatm,
Gclc, Glmp, Glod5, Glyatl2, Gpx3, Grhpr, Grn, Hadh, Hand1, Hao2, Hcfc1r1, Higd2a, Hipk1, Hk1, Hpn, Hsbp1, Hsd11b2, Hspe1, Iah1, Ibsp, Id3, Igfbp5, Igsf11, Itm2c, Kgd4,
Kiaa1191, Pnp, Kmt2b, Krt7, Lactb2, Lamtor1, Larp4b, LOC100910973, LOC302085, LOC690109, Lrpap1, Lsm10, Ltbp4, Maf, Maf1, Mag, Mavs, Mbd3, Mgat3, Micos10, Mllt6, Mpc1, Mpnd, Mpp1, Mrpl16,
Mrpl53, Mrps14, Mrps16, Mrps5, Mrps7, Msrb1, Mtch2, Mtmr11, Myadm, Myh9, Ndrg1, Ndufa5, Ndufb10, Ndufb11, Ndufb8, Ndufs7, Nedd4, Nherf1, Ninj1, Nisch, Nit1, Npc2, Nptxr, Nr2f6, Nrep,
Nudt4, Osgin1, Oxa1l, P4hb, Pabir1, Pacc1, Pah, Papss1, Pcbp1, Pcmtd2, Pcsk7, Pdcd6ip, Pecr, Perp, Pfdn1, Pgk1, Phb2, Phpt1, Pip5k1c, Pisd, Pklr, Plac8, Plbd2, Plekhb2, Pllp,
Pmm2, Pnpla2, Ppp1cc, Prc1, Prdx2, Prph, Psmb7, Psmd11, Psmd2, Psmd3, Psmd4, Psme4, PTHR1, Ptpa, Pts, Pttg1ip, Rab11b, Rab5if, Rai14, Rap1gap, Rere, RGD1561181, Rhoc, Rhot1, Rmnd5a,
Rnf10, Rnf5, Rpl10a, Rpl39, Rpl6, Rps10, Rps15, Rps19, Rrp7a, RT1-Da, S100a1, S100a16, Sae1, Sars1, Sc5d, Scamp2, Scoc, Sdhb, Sdhd, Selenop, Septin4, Serpinh1, Sert1, Sesn1, Sf3b2,
Sft2d1, Sgta, Slc19a1, Slc22a18, Slc22a2, Slc27a2, Slc29a3, Slc37a4, Slc3a1, Slc48a1, Slc6a18, Slc6a8, Slc7a12, Slpi, Smad5, Snw1, Snx3, Snx5, Sparc, Sptbn1, Src, Ssr2, Stmn1, Stmp1, Sumo3,
Sypl1, Tacr1, Tagln2, Tff3, Tgm2, Tln1, Tmem126a, Tmem147, Tmem205, Tmem256, Tmem50b, Tnfsf12, Tns1, Tpcn1, Tpm4, Tpt1, Trappc1, Tspan3, Tst, Tubb4b, Tubb5, Txn1, Ubr4, Ubxn6, Uqcrc2,
Usp5, Vps25, Vps29, Wbp2, Wdr83os, Wfdc2, Wsb2, Xylb, Zc3h7b

Gene set: Roxarsone-11 mg/kg in Corn Oil-Rat-Kidney-3d
